# CPC014 HA1E 6H-km 00927-10.0

Organism: Homo sapiens
Source: Enrichr library LINCS L1000 Chem Pert
Set type: genes differentially expressed after treatment with a drug or compound
Resource: https://clue.io/

Up-regulated or higher (109):
- ACOX1 (acyl-CoA oxidase 1)
- ADA (adenosine deaminase)
- ADRA1A (adrenoceptor alpha 1A)
- AHCYL2 (adenosylhomocysteinase like 2)
- AKR1C3 (aldo-keto reductase family 1 member C3)
- ALCAM (activated leukocyte cell adhesion molecule)
- ALDOB (aldolase, fructose-bisphosphate B)
- ANK2 (ankyrin 2)
- APAF1 (apoptotic peptidase activating factor 1)
- APLNR (apelin receptor)
- APOBEC3A (apolipoprotein B mRNA editing enzyme catalytic subunit 3A)
- APOE (apolipoprotein E)
- APOOL (apolipoprotein O like)
- ARFGAP1 (ARF GTPase activating protein 1)
- ARHGAP33 (Rho GTPase activating protein 33)
- ARHGAP35 (Rho GTPase activating protein 35)
- ATXN2L (ataxin 2 like)
- AURKA (aurora kinase A)
- BHMT2 (betaine--homocysteine S-methyltransferase 2)
- BIN3 (bridging integrator 3)
- BNIP3 (BCL2 interacting protein 3)
- CALCRL (calcitonin receptor like receptor)
- CASKIN2 (CASK interacting protein 2)
- CCDC144A (coiled-coil domain containing 144A)
- CCHCR1 (coiled-coil alpha-helical rod protein 1)
- CCKBR (cholecystokinin B receptor)
- CCNA1 (cyclin A1)
- CD44 (CD44 molecule (IN blood group))
- CDS2 (CDP-diacylglycerol synthase 2)
- CHRDL1 (chordin like 1)
- COCH (cochlin)
- COL18A1 (collagen type XVIII alpha 1 chain)
- CTNNA1 (catenin alpha 1)
- DMAC2 (distal membrane arm assembly component 2)
- DNAH3 (dynein axonemal heavy chain 3)
- DNASE1L2 (deoxyribonuclease 1 like 2)
- DPF2 (double PHD fingers 2)
- DSG2 (desmoglein 2)
- DYRK2 (dual specificity tyrosine phosphorylation regulated kinase 2)
- EDA (ectodysplasin A)
- ELK1 (ETS transcription factor ELK1)
- EN1 (engrailed homeobox 1)
- ETF1 (eukaryotic translation termination factor 1)
- FOSL2 (FOS like 2, AP-1 transcription factor subunit)
- FRMPD1 (FERM and PDZ domain containing 1)
- FRZB (frizzled related protein)
- GADD45A (growth arrest and DNA damage inducible alpha)
- GNA15 (G protein subunit alpha 15)
- GOLGA1 (golgin A1)
- GP9 (glycoprotein IX platelet)
- HNRNPH2 (heterogeneous nuclear ribonucleoprotein H2)
- HNRNPL (heterogeneous nuclear ribonucleoprotein L)
- HSPH1 (heat shock protein family H (Hsp110) member 1)
- IDS (iduronate 2-sulfatase)
- IGSF3 (immunoglobulin superfamily member 3)
- IL16 (interleukin 16)
- IL22RA1 (interleukin 22 receptor subunit alpha 1)
- ITGA5 (integrin subunit alpha 5)
- ITM2B (integral membrane protein 2B)
- ITPK1 (inositol-tetrakisphosphate 1-kinase)
- ITSN1 (intersectin 1)
- KCNA2 (potassium voltage-gated channel subfamily A member 2)
- KCNF1 (potassium voltage-gated channel modifier subfamily F member 1)
- KCNH6 (potassium voltage-gated channel subfamily H member 6)
- KIF18B (kinesin family member 18B)
- KRT5 (keratin 5)
- LEF1 (lymphoid enhancer binding factor 1)
- LHX1 (LIM homeobox 1)
- LIMCH1 (LIM and calponin homology domains 1)
- LOX (lysyl oxidase)
- MACF1 (microtubule actin crosslinking factor 1)
- MELK (maternal embryonic leucine zipper kinase)
- MFNG (MFNG O-fucosylpeptide 3-beta-N-acetylglucosaminyltransferase)
- MTERF3 (mitochondrial transcription termination factor 3)
- NAXD (NAD(P)HX dehydratase)
- NOTCH1 (notch receptor 1)
- NPEPL1 (aminopeptidase like 1)
- NPHS1 (NPHS1 adhesion molecule, nephrin)
- NRXN2 (neurexin 2)
- OLFM1 (olfactomedin 1)
- P2RY2 (purinergic receptor P2Y2)
- PAGR1 (PAXIP1 associated glutamate rich protein 1)
- PATJ (PATJ crumbs cell polarity complex component)
- PKLR (pyruvate kinase L/R)
- PLS1 (plastin 1)
- POU3F2 (POU class 3 homeobox 2)
- PRAMEF11 (PRAME family member 11)
- PROS1 (protein S)
- PRY (PTPN13 like Y-linked)
- PSG3 (pregnancy specific beta-1-glycoprotein 3)
- PTPRC (protein tyrosine phosphatase receptor type C)
- QPCTL (glutaminyl-peptide cyclotransferase like)
- REEP4 (receptor accessory protein 4)
- RPA1 (replication protein A1)
- RREB1 (ras responsive element binding protein 1)
- SNAP25 (synaptosome associated protein 25)
- SOX11 (SRY-box transcription factor 11)
- SPEN (spen family transcriptional repressor)
- SPINK2 (serine peptidase inhibitor Kazal type 2)
- TAF4 (TATA-box binding protein associated factor 4)
- TCF12 (transcription factor 12)
- TEDC2 (tubulin epsilon and delta complex 2)
- TGM2 (transglutaminase 2)
- TMEM97 (transmembrane protein 97)
- VCAM1 (vascular cell adhesion molecule 1)
- WASHC3 (WASH complex subunit 3)
- WNT7A (Wnt family member 7A)
- WSB2 (WD repeat and SOCS box containing 2)
- ZNF839 (zinc finger protein 839)

Down-regulated or lower (64):
- SH3BP5 (SH3 domain binding protein 5)
- NUS1P3 (NUS1 pseudogene 3)
- MYO1F (myosin IF)
- JMJD6 (jumonji domain containing 6, arginine demethylase and lysine hydroxylase)
- RFC2 (replication factor C subunit 2)
- KBTBD2 (kelch repeat and BTB domain containing 2)
- DRAP1 (DR1 associated protein 1)
- GAPDH (glyceraldehyde-3-phosphate dehydrogenase)
- EIF4G1 (eukaryotic translation initiation factor 4 gamma 1)
- DDX43 (DEAD-box helicase 43)
- IKBKB (inhibitor of nuclear factor kappa B kinase subunit beta)
- BAMBI (BMP and activin membrane bound inhibitor)
- GNPDA1 (glucosamine-6-phosphate deaminase 1)
- RFX5 (regulatory factor X5)
- CALML3 (calmodulin like 3)
- MAN2B1 (mannosidase alpha class 2B member 1)
- CAPZB (capping actin protein of muscle Z-line subunit beta)
- CCL5 (C-C motif chemokine ligand 5)
- RPN1 (ribophorin I)
- HROB (homologous recombination factor with OB-fold)
- AASDHPPT (aminoadipate-semialdehyde dehydrogenase-phosphopantetheinyl transferase)
- DAXX (death domain associated protein)
- SMNDC1 (survival motor neuron domain containing 1)
- BMP7 (bone morphogenetic protein 7)
- DDX3X (DEAD-box helicase 3 X-linked)
- GET1 (guided entry of tail-anchored proteins factor 1)
- FHL2 (four and a half LIM domains 2)
- APOBEC3G (apolipoprotein B mRNA editing enzyme catalytic subunit 3G)
- CASP3 (caspase 3)
- RAC2 (Rac family small GTPase 2)
- ZNF768 (zinc finger protein 768)
- RECK (reversion inducing cysteine rich protein with kazal motifs)
- BCR (BCR activator of RhoGEF and GTPase)
- DNAI2 (dynein axonemal intermediate chain 2)
- DMAC2L (distal membrane arm assembly component 2 like)
- AKIRIN2-AS1
- ZNF148 (zinc finger protein 148)
- CCHCR1 (coiled-coil alpha-helical rod protein 1)
- CISD1 (CDGSH iron sulfur domain 1)
- DYRK1B (dual specificity tyrosine phosphorylation regulated kinase 1B)
- ADSL (adenylosuccinate lyase)
- MAPKAPK2 (MAPK activated protein kinase 2)
- C2 (complement C2)
- CRBN (cereblon)
- ALX3 (ALX homeobox 3)
- TOP2A (DNA topoisomerase II alpha)
- ABCF2 (ATP binding cassette subfamily F member 2)
- TP53BP1 (tumor protein p53 binding protein 1)
- FDFT1 (farnesyl-diphosphate farnesyltransferase 1)
- KDM3A (lysine demethylase 3A)
- LYRM1 (LYR motif containing 1)
- JPT2 (Jupiter microtubule associated homolog 2)
- PTPN1 (protein tyrosine phosphatase non-receptor type 1)
- CUL9 (cullin 9)
- ARHGAP25 (Rho GTPase activating protein 25)
- CD28 (CD28 molecule)
- MPP3 (MAGUK p55 scaffold protein 3)
- DDX4 (DEAD-box helicase 4)
- ADAM11 (ADAM metallopeptidase domain 11)
- CALY (calcyon neuron specific vesicular protein)
- INF2 (inverted formin 2)
- AIMP2 (aminoacyl tRNA synthetase complex interacting multifunctional protein 2)
- KYAT3 (kynurenine aminotransferase 3)
- CDK10 (cyclin dependent kinase 10)
